# AB-71-NB55_10uM

Organism: Homo sapiens
Source: Harmonizome dataset NIBR DRUG-seq U2OS MoA Box Gene Expression Profiles
Set type: drug perturbation
Association: gene-drug perturbation associations by differential expression of gene following drug perturbation
Measurement: gene expression by RNA-seq

Dose=10uM, 4-[4-(4-Fluoro-phenyl)-5-pyridin-4-yl-oxazol-2-yl]-1-methyl-piperidin-4-ol, TNF-alpha Release Inhibitors;p38 MAPK Inhibitors targeting MAPK14 (Novartis, 9819930)

Increased expression (39):
- ID3 (inhibitor of DNA binding 3)
- C11orf24 (chromosome 11 open reading frame 24)
- NNMT (nicotinamide N-methyltransferase)
- INSL4 (insulin like 4)
- BEX2 (brain expressed X-linked 2)
- CSRP1 (cysteine and glycine rich protein 1)
- AVPI1 (arginine vasopressin induced 1)
- BUD31 (BUD31 spliceosome associated protein)
- KRT81 (keratin 81)
- KRT34 (keratin 34)
- DUSP12 (dual specificity phosphatase 12)
- RAB32 (RAB32, member RAS oncogene family)
- NTHL1 (nth like DNA glycosylase 1)
- SAA2 (serum amyloid A2)
- IL18 (interleukin 18)
- LAYN (layilin)
- MRPL34 (mitochondrial ribosomal protein L34)
- LAMA1 (laminin subunit alpha 1)
- ANTXR1 (ANTXR cell adhesion molecule 1)
- CST3 (cystatin C)
- MFGE8 (milk fat globule EGF and factor V/VIII domain containing)
- PHPT1 (phosphohistidine phosphatase 1)
- KCNG1 (potassium voltage-gated channel modifier subfamily G member 1)
- ATP6V0B (ATPase H+ transporting V0 subunit b)
- SLC16A6 (solute carrier family 16 member 6)
- WWC1 (WW and C2 domain containing 1)
- CRTAP (cartilage associated protein)
- STX10 (syntaxin 10)
- UBE2QL1 (ubiquitin conjugating enzyme E2 QL1)
- LAIR2 (leukocyte associated immunoglobulin like receptor 2)
- PHLDA3 (pleckstrin homology like domain family A member 3)
- DUSP2 (dual specificity phosphatase 2)
- LGALS3BP (galectin 3 binding protein)
- DMKN (dermokine)
- CTSL (cathepsin L)
- ASAH1 (N-acylsphingosine amidohydrolase 1)
- EIF4EBP1 (eukaryotic translation initiation factor 4E binding protein 1)
- POLR1D (RNA polymerase I and III subunit D)
- NR4A2 (nuclear receptor subfamily 4 group A member 2)

Decreased expression (78):
- CLPTM1L (CLPTM1 like)
- PMEPA1 (prostate transmembrane protein, androgen induced 1)
- CLDN4 (claudin 4)
- MYEOV (myeloma overexpressed)
- TPM1 (tropomyosin 1)
- KRT75 (keratin 75)
- TGFBI (transforming growth factor beta induced)
- TMSB4X (thymosin beta 4 X-linked)
- S100A10 (S100 calcium binding protein A10)
- DNAJB2 (DnaJ heat shock protein family (Hsp40) member B2)
- JPT1 (Jupiter microtubule associated homolog 1)
- ZXDB (zinc finger X-linked duplicated B)
- GLS2 (glutaminase 2)
- HSD17B4 (hydroxysteroid 17-beta dehydrogenase 4)
- MFAP2 (microfibril associated protein 2)
- CXCL14 (C-X-C motif chemokine ligand 14)
- LOXL4 (lysyl oxidase like 4)
- AMIGO2 (adhesion molecule with Ig like domain 2)
- IER3 (immediate early response 3)
- MARCKSL1 (MARCKS like 1)
- SYNPO (synaptopodin)
- CAV1 (caveolin 1)
- ADGRG1 (adhesion G protein-coupled receptor G1)
- COL1A1 (collagen type I alpha 1 chain)
- KLK6 (kallikrein related peptidase 6)
- FOXS1 (forkhead box S1)
- PDLIM7 (PDZ and LIM domain 7)
- LOC102724023 (glutamine amidotransferase class 1 domain containing 3B)
- SLC12A7 (solute carrier family 12 member 7)
- FHL2 (four and a half LIM domains 2)
- TEF (TEF transcription factor, PAR bZIP family member)
- HRNR (hornerin)
- SERPINE1 (serpin family E member 1)
- CIRBP (cold inducible RNA binding protein)
- C6orf15 (chromosome 6 open reading frame 15)
- MMP2 (matrix metallopeptidase 2)
- PPP1R13L (protein phosphatase 1 regulatory subunit 13 like)
- PER3 (period circadian regulator 3)
- CNN3 (calponin 3)
- PDXK (pyridoxal kinase)
- WNT11 (Wnt family member 11)
- REXO2 (RNA exonuclease 2)
- BIRC7 (baculoviral IAP repeat containing 7)
- LAMC2 (laminin subunit gamma 2)
- TPI1 (triosephosphate isomerase 1)
- GADD45B (growth arrest and DNA damage inducible beta)
- TMEM92 (transmembrane protein 92)
- KRT8 (keratin 8)
- LDLRAD4 (low density lipoprotein receptor class A domain containing 4)
- KRT15 (keratin 15)
- SPSB1 (splA/ryanodine receptor domain and SOCS box containing 1)
- ARHGEF40 (Rho guanine nucleotide exchange factor 40)
- WNT6 (Wnt family member 6)
- NR1D1 (nuclear receptor subfamily 1 group D member 1)
- TMEM65 (transmembrane protein 65)
- WNT5B (Wnt family member 5B)
- LMCD1 (LIM and cysteine rich domains 1)
- PHLDB1 (pleckstrin homology like domain family B member 1)
- NPLOC4 (NPL4 homolog, ubiquitin recognition factor)
- EDN2 (endothelin 2)
- EPHB2 (EPH receptor B2)
- YTHDF1 (YTH N6-methyladenosine RNA binding protein F1)
- CALM2 (calmodulin 2)
- CRIP2 (cysteine rich protein 2)
- FGFR2 (fibroblast growth factor receptor 2)
- FOXD1 (forkhead box D1)
- PDLIM2 (PDZ and LIM domain 2)
- ZC3H10 (zinc finger CCCH-type containing 10)
- ANXA2 (annexin A2)
- PNMA1 (PNMA family member 1)
- VIM (vimentin)
- PCDHGA1 (protocadherin gamma subfamily A, 1)
- CD70 (CD70 molecule)
- DCTN5 (dynactin subunit 5)
- RAB34 (RAB34, member RAS oncogene family)
- TMEM63B (transmembrane protein 63B)
- RFLNB (refilin B)
- RNF187 (ring finger protein 187)

Link: https://pubchem.ncbi.nlm.nih.gov/compound/9819930
